Gene list: amyotrophic lateral sclerosis type 10 DOID-0060201 human GSE18632 sample 629
Species: Homo sapiens
Database: Enrichr library Disease Perturbations from GEO
Study: GSE18632
Set type: genes differentially expressed in disease samples or models against controls
Resource: http://www.ncbi.nlm.nih.gov/geo/

Up-regulated or higher (256):
ABHD12, ABHD6, ABRACL, ACOT8, ACTL6B, ALDH8A1, AMN1, ANXA1, ANXA3, AP3B2, APOBEC3B, ARHGEF3, ARID3B, ARMC1, ASPHD1, ATP6V0B, ATP6V1B2, B4GALT5, BICDL1, BSPRY, C10orf95-AS1, C19orf12, C1QTNF12, C8orf82, CALCB,
CAMK2N2, CAMKV, CAV1, CCBE1, CCDC167, CCDC183, CCN1, CD70, CDC42, CDK18, CDR2L, CELSR3, CEP15, CHGA, CHGB, CKMT1A, CLU, CNTNAP2, COXFA4L3, CPLX1, CREBL2, CROT, CRYM, DDX25, DGCR5,
DIRAS3, DISP2, DUSP3, ECSIT, EDEM1, ELAPOR1, ELOF1, ELOVL6, EMP3, EPCAM, ETNPPL, FAM222B, FAM24B, FAR2P2, FBXL16, FLVCR1-DT, GABBR2, GABRD, GADD45B, GAP43, GCNT2, GEM, GEMIN6, GET3, GNG4,
GNPDA1, GNPNAT1, GON7, GPR153, GPR63, GPSM2, GSTO2, GUCY1B1, H2AC19, H2AC8, HBA1, HCN3, HLA-DMA, HLA-DRA, HLA-DRB5, HMGCS1, HOXC6, HSPA1B, HSPA5, HSPB1, HSPB8, HTATIP2, ICAM3, ICAM4, IFI30,
IFI35, IGFBPL1, INA, INSM2, ITGA1, JAKMIP1, JUNB, KIAA0040, KIF3B, KLHL18, KRTAP19-1, KRTDAP, L1CAM, LAMP3, LGALS1, LINC00992, LINC01234, LL0XNC01-116E7.2, LOC100134361, LOC100233156, LOC100287411, LOC100287628, LOC100506676, LOC100506691, LOC100506761,
LOC100506974, LOC100507248, LOC100510175, LOC100510507, LOC283683, LOC439911, LOC654342, LRIG3, MAP2, MAP4K2, MGC12916, MICALL1, MIEN1, MIR9-3HG, MT1F, MT1H, MT1HL1, MT1X, MT2A, MVP, MXRA7, NALF2, NFE2L2, NFE2L3, NHERF1,
NKAIN1, NPTX2, NR3C2, NTMT1, NTS, NUAK1, OPN3, PAX5, PCDH8, PGBD5, PHYHIPL, PIP4K2A, PKIG, PLAC1, PLAC8, PLAGL2, PMEL, PMEPA1, PNPO, POLR2L, POLR3G, POU4F2, PPP1R15A, PPP2R2D, PROK2,
PROSER1, PROSER2, PRSS23, PRXL2A, PTPRG-AS1, PTPRO, PTX3, RAB30-DT, RAB5IF, RALBP1, RASL10B, RBM24, RCAN2, REEP1, RIPPLY2, RMDN3, RRAGD, RTN2, RUNDC3A, RWDD2B, SAMHD1, SAPCD2, SCAMP5, SCG3, SCN3B,
SDF2L1, SEC11C, SERPINF1, SEZ6L2, SFN, SGK1, SGPP2, SH3BGRL3, SH3RF3, SLC25A48, SLC39A3, SLC5A6, SLC61A1, SLC68A1, SLC7A5P2, SMIM17, SNAP25, SNHG9, SPHK1, SPIN2B, SPINK2, SPINT2, SPOPL, SRPRA, SSU72,
STAT4, STK32C, SYNGR3, SYT13, SYT14, TCF15, TDRKH, TEKT4P2, TEX19, TGFBR3, TKTL1, TMEM145, TMEM198, TMEM208, TMEM54, TMT1B, TMTC1, TMX3, TNFRSF21, TSFM, TSPAN12, TST, UHMK1, VPS4B, VSNL1,
WASF3, WFDC21P, XK, XPR1, ZMAT2, ZNF630

Down-regulated or lower (344):
ZNF260 NCBP2AS2 UGT8 RBMS1 ZNF571 ZNF853 CSNK1D ANKRA2 CNPY1 KBTBD11 NPIPB15 CEMIP2 LINC00537 ZNF419 NRN1 CYREN LMBR1 LRP11 GALNT11 DENND2C TANGO6 TRIM23 PKN1 LOC100287515 ZNF658
KDM4D FLJ38773 CHRAC1 ARHGAP32 INSR ULK2 ZBTB41 PARM1 TOB1-AS1 CARNMT1 LTB4R ATPSCKMT WDR48 LPGAT1 TLCD3A OCA2 SPDL1 LOC100287696 LRRC58 ARF4 SEC24C CCDC15 TMEM87B GPR137B LYRM9
USP13 ZNRF3 TMTC2 TXNDC16 VBP1 SEC23A MED23 MTPN GNB4 TMEM117 ZNF850 ELOVL1 LOC100287525 NAB1 SPRED1 BTN3A3 PKD1P1 ZSCAN26 CRISPLD1 FLJ31715 TBC1D8 LOC100506831 GMFB LOC100506076 LOC100288152
DPY19L2P2 CHSY3 ANKRD36B GABRE FOXF1 ZNF404 COQ7 FYTTD1 TTC31 RANBP9 MIR210HG EIF4EBP3 ZNF177 LHX4-AS1 SNX6 ALDH5A1 SPRYD7 TIGD5 RETREG1 CAPZA2 ARL1 MAGEE1 MARCKSL1 MAGT1 DSC3
CIRBP ZNF783 TSHZ3 LOC100287497 ZBED10P LOC100507486 ZNF766 KDELR2 TLK1 IFIT5 BICC1 HMCES B4GALT6 GPR137C UBLCP1 KDM3B RABL3 SENP2 LOC727916 DNAJC17 FLJ37201 CERK PLEKHH2 TRIM16 POLI
C17orf100 ZBED8 MYO5C LOC100507345 SYT1 CHID1 CDRT4 TMEM41A MMAB AEN TERF1 MBTPS1 H2AC11 SDHAP2 YTHDF3 DZIP1 ITPRIPL2 NEIL3 MST1 PEX11G EMILIN3 CYFIP2 GABPA AGL TMEM18
DPY30 MTARC2 DMKN CDC50A ERO1A MTCP1 POLR3GL TAPT1-AS1 THAP10 GOPC IFT70A KIT STX12 DDB2 CHKB-CPT1B PLEKHA1 TMEM106B HDIP1 AMT RAB40B IFT70B SEC22A NCEH1 C18orf54 LOC81691
MIR101-1 ZNF84 MYL5 BMS1P1 SLC26A2 ZDBF2 CYP4V2 PHTF1 MYCBP ERMARD TBL1XR1 WDR5B AGAP9 ARNT2 NID2 OTULINL NOPCHAP1 RAB18 ATP6V0E2-AS1 RNF144A SLC35D1 ATP10D CPXM1 SNAPIN KPNA3
GFPT1 TRPC1 TTC19 NAP1L3 WDR35 TMEM33 ZNF264 PIK3R3 HAS2 AIG1 PHACTR2 DZIP3 ZNF302 ZNF30 PPP1R3D LOC100505729 TARDBP CNTN1 LINC00339 NEK9 LOC730631 PSKH1 ATG4C DPYSL2 ZNF436
ZNF285 RNF115 KLRA1P CHM PEX12 BRINP3 TAF1A-AS1 NUDCD1 ALG9 SESN1 TAF1A IFT88 CCDC117 ST20-AS1 SNX21 ZNF204P TSEN15 AK4 XPC PDCD4-AS1 LINC00342 FCRLB EDA2R GXYLT1 CCDC121
TEX30 CHST14 POLR2J2 TNFRSF11A IL18R1 GM2A CYP2J2 SMAD5 CEP72 PCAT6 GPRASP1 ZNF514 FCF1 SHPRH TRMT13 STAG1 PITPNB ZNF420 PREPL TRAM2-AS1 BANF1 ATPAF1 HK2 MRFAP1L1 SPPL2A
RBM26-AS1 UBE4B AGPAT4 FZD3 NTN4 AP2A2 RBM14-RBM4 CARF RRM2B SCAND3 LCA5 VAMP3 SERINC5 TMEFF1 STK3 FLJ38717 FAM149A LYSMD4 SMO DDIT4 AGO2 PFKP PJVK RANBP1 TRIM6
C10orf88 CLDN12 C6orf120 SACM1L AHRR PPP1R10 ZNF780A NDUFC2 MAPK1IP1L BEX4 ST6GAL1 B3GALNT2 CDK5 SFMBT1 SAMD11 SSR1 RETSAT HINT3 SLC7A3 ZFP37 LBR SLC12A2 TSPAN31 LINC01560 LOC101927027
ATXN7L3B PDCD4 LINC01355 GALT SLC9B2 ABCA5 ZNF266 ZNF747 SMIM10L2B TMEM260 VANGL2 PALS1 C3orf80 LOC100506661 PLOD3 LOC100506992 ZNF37BP H2AZ2 CCND2
